# HIVEP3

Organism: Homo sapiens
Source: Harmonizome dataset LINCS L1000 CMAP CRISPR Knockout Consensus Signatures
Set type: gene perturbation
Association: gene-gene associations by differential expression of gene A following perturbation of gene B
Measurement: gene expression by L1000 assay

human immunodeficiency virus type I enhancer binding protein 3. This gene encodes a member of the human immunodeficiency virus type 1 enhancer-binding protein family. Members of this protein family contain multiple zinc finger and acid-rich (ZAS) domains and serine-threonine rich regions. This protein acts as a transcription factor and is able to regulate nuclear factor kappaB-mediated transcription by binding the kappaB motif in target genes. This protein also binds the recombination signal sequence that flanks the V, D, and J regions of immunoglobulin and T-cell receptors. Alternate splicing results in both coding and non-coding transcript variants. [provided by RefSeq, Sep 2011] (NCBI Entrez Gene Database, 59269)

Increased expression (248):
MAP7, AMIGO2, CLU, SSBP2, COPS7A, KRT7, AGR2, PLAAT3, PDGFC, NOTCH2NLA, ARHGAP29, AKR1C3, RNASE1, COL4A5, SLC38A1, NBPF10, TIMM22, FUCA1, H2BC12, DDAH1, DAPK1, SLC31A2, EFR3A, TUFT1, MAFB,
CTBP2, KRT18, NUPR1, PLXNB2, MYRF, BTG1, MTCL1, BIK, FNDC3B, NAV3, GSTM3, HMOX1, MICAL2, HNMT, BLNK, SERPINA1, BAD, TPSAB1, KRAS, VNN1, RIN2, DNAJA3, TACSTD2, MAGEB2, NEAT1,
TLR4, AMOTL2, SPOCK1, PHACTR2, KYNU, TNS3, BASP1, ALDH1A1, GADD45A, CPD, SDC4, DEPTOR, PMP22, APOD, KRT19, TES, KMT5B, HSPA1A, AKR1C1, F5, PTK2, CD163, YBX3, RXYLT1, IRS1,
ST18, H2AC6, ANXA10, S100A11, TJP2, SLC24A3, HSPA6, TIMP1, VTCN1, NOTCH2, MMP7, ASNS, VCAM1, GNA11, CLGN, MET, GALNT3, KCTD12, MS4A6A, CSRP1, CHIC2, DAAM2, ATP6V1C1, TXNIP, CXCL9,
LTBR, WASL, CHN2, KIF5B, CTSA, IL1R1, FRY, CCL18, SLC30A1, APLP2, UPK1B, CCNG2, DMXL2, PERP, BTG2, H1-2, ZNF12, H2BC5, ARNT2, HOXB6, DNAJB2, MITF, CD63, RAP1GAP2, HSPB8,
SCPEP1, TBC1D8, DTX4, ENPP1, SNAP29, MYOF, CD9, OSR2, C4BPA, DNAJC12, EPS8, GLA, OAZ3, ANXA5, EPCAM, TFEC, GPNMB, SEMA3C, SHC1, SLCO3A1, AKR1C2, IPO13, CSRP3, EDRF1, NNMT,
SLC44A4, VSIG4, NOP2, GNG11, XIC, TGFBI, F13A1, DEPP1, RNF115, VAMP8, LDOC1, VAMP1, FN1, TOX3, AHCYL1, COMT, CPA3, SAT1, RABEP2, IGF2R, SNX13, PILRB, MYC, PPARG, ERMP1,
PRKRIP1, RHOBTB3, ARHGEF2, APOL1, REPS2, ENC1, TSPAN4, PLXNC1, PDGFD, CRISP3, DKFZP586I1420, PHIP, HHEX, TRPS1, BBS1, FTH1, SMARCA2, PXN, PROM1, CBX6, AKAP9, LARP6, SGK1, MEIS1, CFD,
INTS13, FAM13A, CD55, TTLL7, PKP4, DCLK1, RAI2, DSE, MS4A4A, MAOA, ZNF83, CSPP1, NPC1, FUT9, DOCK9, HDAC5, HIP1R, AMDHD2, RTN2, ANKRD36, SFTPB, BMP4, VLDLR, ZBTB35, PAPSS2,
DAB2, PPP1R15A, ADCY9, CAMKK2, SKIC2, BAZ2B, ZNF512B, LEPROT, MT1E, CUX1, MORC4, SLC35D1, SHTN1, SULT1C2, FCER1G, GALNT7, LIMCH1, ENTPD4, RNF139, TFPI2, SLC7A11, ANKRD12, GUCY2C

Decreased expression (250):
IFITM1, FABP7, NETO2, ARID4A, LCP1, MDK, TUBB2B, S100A7, SLC5A6, PI3, FABP5, NRN1, CRABP2, FABP1, CXCL12, CRABP1, FGFBP1, CEACAM1, IVNS1ABP, NES, SCD, MMP12, MSMO1, CD200, ARHGAP15,
CHI3L1, PTPRZ1, TYRP1, METRN, SLC26A3, IFITM2, MAT2A, SPINK5, CLIC5, RNF167, RARRES1, GGH, CDH1, GPA33, MAP2K6, MOXD1, DHRS3, PADI2, TNC, PHLDA1, EDNRB, CDC20, SLC16A1, GPM6B, FAM171A1,
TMEM255A, GPC3, SPRY2, LRRN3, CEMIP, SFRP1, CA12, KRT1, LXN, CSRP2, CEACAM5, PRDX2, SLC2A3, ETFB, SPOCK2, DDX11, ATP10B, NTS, HSD11B2, KLK13, CDH2, S100B, GLOD4, AK4, HMMR,
POSTN, DNTT, LAMA4, ACAT2, IL2RG, DLGAP5, GAP43, TMEM38B, SERPINB4, LCN2, SPARC, IKZF1, CD3D, KIF20A, HAS2, IFRD2, BIRC5, GYPC, PDE4B, SOX11, ADD3, LRP4, SERPINB3, SLC4A4, CARMIL1,
IFITM3, LY6D, ASH2L, THBS2, BCL11B, CHD7, CEACAM7, TUBA1A, PRMT1, HEY1, ELOVL2, NELL2, CCNA2, PSMD10, TFF1, PRKDC, DCXR, FAR2, MRPL23, TRIB2, AMD1, TAC1, NME4, ERAP2, CD59,
CNN3, RNPS1, IKBKE, CLDN8, PRKCQ, KLK8, FXYD5, SELL, GSTM2, PCOLCE, TMEM158, CDH3, BATF3, LMNB1, PRR7, GAL, RRM1, MEOX2, MUC2, HPGD, PLK1, SORBS1, ACTA2, TADA2A, CLTB,
TARP, C1QBP, ATRAID, NSG1, UBE2S, KRT14, AHCYL2, RGS1, CDHR1, PGAP2, JAM3, ZG16, CLCA1, USP7, CHEK2, MARCKS, LAGE3, F12, F2R, OLFML3, ATP1B3, TMOD1, OLFM4, LEF1, B4GALT6,
CBFB, DDR2, ATP1A2, CLCA4, SOX10, PCK1, ITGA6, EPHB2, DZIP1, CENPF, HEPH, LTF, FZD10, PIMREG, FBLN5, NHERF1, NDN, MME, TP53I3, RPS6KA1, FSTL1, DPEP1, HNRNPA0, AUTS2, GINS2,
ALDH3A1, OPHN1, COX4I1, HAUS4, ABCG2, OLFM1, PGAP1, FTO, ACAA2, EIF4EBP1, ZFP36L2, RBM3, IGFBP6, LAPTM5, CBR3, BMP7, RNF144A, TFF3, PLPBP, DENND2B, PIP4K2B, LCP2, ADORA2B, LAMP3, LGALS13,
PMP2, ANXA6, ITGA4, HNRNPH1, HYAL2, DHCR7, CXCR4, CDCA4, RGS4, FOXG1, EMP2, PSMB8, CDH17, DCHS1, TOX, CD2, SATB2, OXA1L, COL6A1, TARBP1, PSMB6, STOM, STAC, RPS4Y1, SERPINB9

Link: https://ncbi.nlm.nih.gov/gene/59269
